# TAF1B

Organism: Homo sapiens
Source: CM4AI KOLF21J CRISPRi Gene Perturbation Atlas, Harmonizome

Up-regulated genes (223):
ABCA13, ACKR1, ACSBG2, ACVRL1, ADPRH, AGBL4, AGXT2, AKR1B15, ALDH8A1, ANKRD40CL, ANPEP, AQP7, ARG1, ARHGDIG, ARK2C, ARMCX5-GPRASP2, ASPA, ATP10B, AVPR1B, B4GALNT1, BPIFA1, CAPN14, CCDC149, CD27, CELA1,
CELF6, CENPH, CHRM3, CIMIP2C, CIST1, CLCNKA, CLEC18A, CLEC4C, CLIC5, CLNK, CMTM2, COL6A6, CRB1, CREB3L3, CRYGN, CTXND1, CXorf65, CYP11A1, CYSLTR1, DDA1, DDX54, DEDD2, DEFB135, DPM2, DPPA4,
DPRX, DRC5, DSG3, EDC3, EMILIN3, EPB41L2, ERICH6B, ERLEC1, EXTL1, FAM13B, FAM186A, FHL3, FKTN, FOSB, FOXQ1, GDF10, GFOD1, GOLGA8N, GPR22, GPRC5D, GPX6, GREM1, GSTT2, H3-7, HAS1,
HBE1, HCCS, HEATR9, HECTD3, HGF, HIC1, IGF2BP3, IGFBP1, IL5RA, IMPG1, ITGA10, KCNC2, KCNE4, KCNF1, KCNN1, KLF3, KLRF1, LCN12, LCN9, LIPC, LIPH, LOX, LRRC2, LRRC71, LURAP1L,
LYPD3, MAP4K3, MEIOSIN, MINDY4B, MISP, MLST8, MMP20, MRAP, MRPL27, MRPL53, MUC15, NBPF8, NCOA4, NECTIN3, NGB, NLN, NPFFR1, NPIPA6, NR5A1, NXN, OPTC, OR1F1, OR3A1, OR51E1, OR5B2,
ORM2, OSTN, P2RY8, PCDHB13, PCDHGA7, PIK3R6, PIWIL4, PKIB, PLS1, PNMA6F, PPP1R18, PPP3CB, PPP6R3, PRDM16, PRSS36, PRSS58, PTPN22, REC114, REN, RGS8, RHOXF2, RIBC1, RNASE1, RNF133, RUFY4,
S100G, SAG, SAXO5, SCG5, SCNN1B, SFN, SIX2, SLC12A3, SLC22A13, SLC22A4, SLC22A9, SLC23A1, SLC28A2, SLC35G5, SLC38A8, SLC46A3, SLC6A12, SLC6A13, SMIM22, SNTB2, SP100, SPMIP2, SPMIP9, SPRN, ST8SIA4,
STC1, SULT1A1, SYNDIG1L, SYNGR4, SYTL4, TACR2, TAS1R1, TAS2R42, TCAF2, TCAP, TCN1, TDO2, TDRD10, TENT5D, TEX46, TEX48, TEX52, TFB1M, TFEC, TGM2, THAP2, THSD1, TMEM270, TMEM71, TMPRSS13,
TMPRSS4, TNFRSF19, TNNT3, TRIM60, TRIM9, TRPM2, TTLL10, TTLL2, TWIST1, UBE2K, UBE2NL, VAX2, VCX3A, VPS26B, VWA7, VXN, WEE2, WFDC1, XPNPEP2, YJEFN3, ZFP92, ZNF556, ZNF836
